# CPC006 HCC515 24H-tpca-1-10.0

Organism: Homo sapiens
Source: Enrichr library LINCS L1000 Chem Pert
Set type: genes differentially expressed after treatment with a drug or compound
Resource: https://clue.io/

Up-regulated or higher (47):
KLK3, DGKE, BMP3, EPN2, ALDH1L1, RPA2, JUN, RASGRF1, ENSA, NPY, LMO4, TAX1BP1, FRMPD1, CEP104, ERLIN1, MNAT1, SLC29A1, GRM4, CCL25, NRTN, MCOLN1, THAP11, SIKE1, OAT, GDI2,
POLE2, C2CD5, AP2S1, RFX1, PPARG, PLSCR2, MSX1, NPAS1, MAIP1, DCAF10, BTBD2, ALOX5AP, NRF1, TRIM13, ASRGL1, NRSN2, PKP3, BTF3P11, DST, AAMDC, DNAJB2, NQO2

Down-regulated or lower (48):
XBP1 AMD1 ALDH3A2 DYNC2LI1 IPO7 BID COL10A1 CEP85 KNL1 BZW1 GYG2 HTR3A APOA1 ANGPT2 AKR1C1 ESR1 GUK1 CIZ1 EVA1B CNOT4 EMC7 CCHCR1 TFAP2A ATP2C1 LDAH
ATP1A1 CDC16 CLDN7 AMDHD2 F11R CADM4 DDR1 FOLH1 WASF3 ASPH CD164 CD36 PDIA6 ADSL CDK13 CACNA1I KCNJ12 ACSL5 CEP97 EED PXN DNAJC1 SH3BP5
